Gene list: MAP2K3 knockdown 96h HA1E
Species: Homo sapiens
Database: Enrichr library L1000 Kinase and GPCR Perturbations
Set type: genes differentially expressed after knockdown, knockout, mutation or overexpression of the named gene
Resource: https://clue.io/

Up-regulated or higher (300):
AACS, ACRV1, ADRB1, ADTRP, AGPAT3, AKIP1, AMFR, ANKRD40CL, ANP32CP, AOC4P, AP3S2, AP4E1, ARFGAP3, ARHGEF4, ASAP3, ASB4, ASB8, ASIC2, ATM, ATP8B3, ATXN2L, ATXN3, BPY2, BTC, BTN3A3,
CACNA1B, CACNA1C, CACNA1G, CADM3, CADPS, CAPRIN1, CASP4, CASP8, CCDC81, CCL27, CCND3, CDKL1, CDS2, CFAP44, CFAP46, CHEK2, CHMP6, CHST12, CILK1, CISD1, CLOCK, CNOT4, CNR2, CRACDL, CRB1,
CRLF1, CRYBB2, CSPG5, CTAGE1, CYTH2, DDIT4, DDO, DDR1-DT, DEF8, DEXI, DKK2, DLGAP1, DMC1, DR1, DUS1L, DYRK1A, DYRK4, EED, EEIG1, ELAC2, ERCC3, ETV2, ETV3, EZH2, FAH,
FAM135A, FAM182B, FAM224A, FAM50A, FBXO9, FER1L4, FEZ2, FICD, FLJ13224, FN3KRP, FOXK2, FSCN2, GABRB1, GAGE1, GALNT3, GAS8-AS1, GATB, GCM2, GFPT1, GIPR, GNG12, GNRHR, GPATCH2L, GPD2, GPR183,
GPR25, GPR39, GPR75, GRIK1, GRM1, GSC2, GUCY1B2, GUK1, H2AP, H4C7, HCG9, HES2, HOXA4, HOXB7, HOXB8, HOXD13, HSF1, HTR7P1, ICAM3, IDUA, IFNA16, IFNA7, IFT20, IL5RA, IL9R,
INSL6, JMJD6, KCNA3, KCNJ14, KCNK7, KCNQ1, KIAA0408, KIF25-AS1, KLF7, KLHL25, KLK14, KRT20, KRTAP4-7, KRTAP9-9, LAMB4, LAMC2, LCOR, LGALS13, LINC03124, LLPH, LOC100130331, LOC100130741, LOC100507164, LOC257152, LOC728855,
LRRC3, MAP3K13, MAP3K2, MAPK11, MBNL1, MBP, MCOLN3, MGAT5, MIP, MLH3, MLLT1, MLLT10, MPL, MRPL41, MRPS18A, MT3, MTNR1A, MUSK, MYEF2, MYO7B, NAA11, NDST3, NEUROG1, NFKB2, NKX2-5,
NOCT, NOD2, NOP14-AS1, NPEPPS, NR1D2, NXF2, OGFR, OR12D3, OR2B2, OR2F2, OSBPL2, OTULINL, PAGE1, PAPOLG, PAX3, PCDH11Y, PCDHA9, PCDHGA11, PDE6H, PDZD7, PHF14, PHKG2, PIK3R4, PIP4K2B, PLA2R1,
PMCHL1, PNN, POU2F3, PPIAL4A, PPIEL, PPP4R4, PPP5C, PRAMEF10, PRAMEF12, PRB3, PRB4, PRDX2, PRKAG2, PRKCD, PRO2012, PRO2964, PRRX2, PTGES, PTGIS, PTH, PTMS, PTPN2, PTTG2, PVT1, RAB11FIP3,
RAB3GAP1, RAD21L1, RGS12, RNF17, RPA3, RPGRIP1L, RPS6KA5, RRAGB, SAMD14, SAYSD1, SCAPER, SCN10A, SERINC1, SFTPA2, SLC15A1, SLC19A4P, SLC35F5, SMG7-AS1, SNAPC5, SOX1, SOX14, SOX21, SP2, SPATA31F2P, SPICE1,
SRP14, SYCE1L, TAAR3P, TACR1, TAS2R10, TBCD, TCF12, TDG, TEX15, TF, THNSL1, TMEM143, TMEM8B, TMUB2, TNFSF11, TNNI3K, TNP2, TONSL, TPP1, TRAFD1, TRAPPC13, TRBC2, TRD, TREH, TRIM21,
TRIM3, TRIM46, TRIM48, TRPC7, TRPM1, TTLL3, TTTY2, TULP2, TUSC2, UGT2B17, USH2A, VHL, VPS41, WDR25, XYLB, YIPF5, YTHDC1, ZBED8, ZDHHC13, ZIC4, ZNF292, ZNF440, ZNF460, ZNF675, ZSCAN9

Down-regulated or lower (300):
TMCO1, RAB3D, CHRNA1, UMOD, TMEM127, POLR2I, WEE1, TMSB15A, METTL1, CHSY1, NSD1, GP1BB, RUSC2, ERC2-IT1, RFPL1, PLSCR3, KLKB1, CRHR2, ZNF24, CSTPP1, SYNCRIP, TSPAN32, LPAR4, CKM, DUSP3,
CYP2B6, PVR, RBBP4, IFT54, STON1, ROBO4, GLYAT, IQCB1, NFX1, ZMAT3, C11orf16, RRN3P1, SLC68A1, GYS1, GABPB1, MVB12B, CYP2C8, MST1L, PABPN1, TFB1M, PSG9, IFNA21, CFAP68, AMELY, SGCA,
PTPRS, SERP1, PMEPA1, CYP7A1, PSMD2, LOC79999, YY2, ODR4, SARDH, GHSR, SEC23IP, OSBP2, LOC220077, XPNPEP3, HAS2, LOC155060, TMEM53, LRCH1, DAD1, BCAP31, POLG, NES, LPAL2, VAMP3, RBFA,
SMG6, MRPL2, PDE7B, EIF2D, COL5A2, EFNA5, CHRNB4, SSR2, AP1B1, OR5I1, BCL2L13, ULBP1, DNAJC28, OR7C2, HRH2, CYCS, MYOG, TPST1, CCNF, ATP6V0A2, GARNL3, OR10H2, ADAMTSL2, LRIT1, RNASEL,
SGK1, HPSE2, USP2, TSPY1, AOAH, CHRND, SIGLEC9, MYL4, TERF2IP, COTL1, SLC49A3, BBS7, AP2B1, WNT10B, NMB, KPNA3, EPHA5, GLB1L, NALF1, EDNRB, SLC16A8, PPWD1, CMKLR1, FLJ20712, CDX2,
MIEF1, KCNA10, SAP30, CRTAM, GPR45, CRIM1, RNF126P1, TLR4, A4GALT, PIN1, GPR32, IFNA10, NOC4L, GRB10, ZSWIM8, NGB, NRP1, DNAJC11, SLC23A2, LEP, POU6F1, ELF5, MLEC, YBX3, MAP3K12,
MEIS2, SUCO, ADRA1D, C1orf21, ZKSCAN8, PLAA, SLC25A31, TBL2, PHLDB1, PLEKHA8P1, PTPRG, TRBV10-2, HDDC2, FXR2, CATR1, EGLN1, CCL23, CROCC, NFATC1, ASB6, LMF1, PTGDR, MTSS2, PHF8, BPI,
MTMR12, DPF3, DNMBP, UBA3, MBOAT7, DDX4, LRP6, SSTR1, CLCN1, RARS2, WDR7, KIAA1654, MCM6, ENOSF1, RPS6KA6, MAPRE3, FOXP3, CD180, CDH15, CRHBP, STX2, SULT1E1, SINHCAF, B4GALT7, CPS1-IT1,
DOK4, HOOK2, IFNA8, TTN, OR10H1, NAA80, IGHG1, TIMP1, DAG1, DOLK, ZNF362, GLG1, PRSS53, C22orf31, CT62, CYP2F1, BMS1, LOC100288594, BCLAF1, FER, NCOR2, PARPBP, ACTA1, INTS11, CCL16,
RNF19A, TRPA1, NOP2, VEGFD, PRDM11, TUFM, SMOX, MOS, DNAAF5, ART3, CYP4A11, GLT8D1, MYO10, ATXN3L, CDIPT, ATG3, GOLGA3, SEPTIN6, ZNF780B, PRODH2, CFAP70, FSTL4, MPHOSPH6, PDE6G, PCDHB17P,
MATN4, PRR34, S1PR2, ABO, CLDN14, TOP3A, TIAM2, GNA11, WNT8B, FCAR, PRR3, ANGPT2, OR7A17, NRIP2, ACOXL, EXD3, LTB4R2, TM6SF1, MRPS34, DUSP8, NFIL3, CYP2A13, LMNA, TAPBP, TMEM238L,
HSPE1, ADPGK, MBNL3, AOC3, TGFBI, ATP2C1, KCNK10, ICOSLG, OVOL2, PDZRN3, KRR1, RAB3IL1, PAPOLB, SLC22A11, KLHL18, VSNL1, DIAPH2-AS1, COQ3, RRP15, SORBS3, PEX3, LPCAT3, PDE4A, SFRP5, PPARD
